# BRD-K74623475_-666_MCF7_6.0_h_10.0_um

Organism: Homo sapiens
Source: Harmonizome dataset LINCS L1000 CMAP Signatures of Differentially Expressed Genes for Small Molecules
Set type: small molecule perturbation
Association: gene-small molecule associations by differential expression of gene following small molecule perturbation
Measurement: gene expression by L1000 assay

Increased expression (60):
- 1060P11.3
- ADIPOR2 (adiponectin receptor 2)
- BHLHE40 (basic helix-loop-helix family member e40)
- CRABP2 (cellular retinoic acid binding protein 2)
- CYP51A1 (cytochrome P450 family 51 subfamily A member 1)
- DDIT4 (DNA damage inducible transcript 4)
- DHCR24 (24-dehydrocholesterol reductase)
- DHCR7 (7-dehydrocholesterol reductase)
- DHRS2 (dehydrogenase/reductase 2)
- DUSP4 (dual specificity phosphatase 4)
- DUSP6 (dual specificity phosphatase 6)
- ELOVL5 (ELOVL fatty acid elongase 5)
- EMP3 (epithelial membrane protein 3 (MAM blood group))
- FADS1 (fatty acid desaturase 1)
- FADS2 (fatty acid desaturase 2)
- FASN (fatty acid synthase)
- FDPS (farnesyl diphosphate synthase)
- GPC3 (glypican 3)
- HMGCR (3-hydroxy-3-methylglutaryl-CoA reductase)
- HMGCS1 (3-hydroxy-3-methylglutaryl-CoA synthase 1)
- IDI1 (isopentenyl-diphosphate delta isomerase 1)
- IER3 (immediate early response 3)
- IGL (immunoglobulin lambda locus)
- IL7R (interleukin 7 receptor)
- INSIG1 (insulin induced gene 1)
- KLK10 (kallikrein related peptidase 10)
- KRT19 (keratin 19)
- LDLR (low density lipoprotein receptor)
- LSS (lanosterol synthase)
- LTF (lactotransferrin)
- ME1 (malic enzyme 1)
- MSMO1 (methylsterol monooxygenase 1)
- MZB1 (marginal zone B and B1 cell specific protein)
- NEAT1 (nuclear paraspeckle assembly transcript 1)
- NIBAN1 (niban apoptosis regulator 1)
- NTS (neurotensin)
- PANK3 (pantothenate kinase 3)
- PCK2 (phosphoenolpyruvate carboxykinase 2, mitochondrial)
- PEG10 (paternally expressed 10)
- RCBTB1 (RCC1 and BTB domain containing protein 1)
- S100A7 (S100 calcium binding protein A7)
- S100A8 (S100 calcium binding protein A8)
- S100A9 (S100 calcium binding protein A9)
- S100P (S100 calcium binding protein P)
- SCD (stearoyl-CoA desaturase)
- SCGB1D2 (secretoglobin family 1D member 2)
- SCGB2A2 (secretoglobin family 2A member 2)
- SCNN1A (sodium channel epithelial 1 subunit alpha)
- SERPINA1 (serpin family A member 1)
- SERPINF1 (serpin family F member 1)
- SFRP4 (secreted frizzled related protein 4)
- SLC2A6 (solute carrier family 2 member 6)
- SQLE (squalene epoxidase)
- TIMP1 (TIMP metallopeptidase inhibitor 1)
- TPBG (trophoblast glycoprotein)
- TPSB2 (tryptase beta 2)
- TRIB3 (tribbles pseudokinase 3)
- TSC22D3 (TSC22 domain family member 3)
- VCAN (versican)
- VEGFA (vascular endothelial growth factor A)

Decreased expression (6):
- FGFR3 (fibroblast growth factor receptor 3)
- CA2 (carbonic anhydrase 2)
- SELENOP (selenoprotein P)
- CBX3 (chromobox 3)
- DKK3 (dickkopf Wnt signaling pathway inhibitor 3)
- HSPA1A (heat shock protein family A (Hsp70) member 1A)
